Organism: Homo sapiens
Source: Enrichr library LINCS L1000 Chem Pert
Set type: genes differentially expressed after treatment with a drug or compound
Resource: https://clue.io/

Up-regulated or higher (50):
- CAPZA2 (capping actin protein of muscle Z-line subunit alpha 2)
- TPI1 (triosephosphate isomerase 1)
- CENPN (centromere protein N)
- EIF4G3 (eukaryotic translation initiation factor 4 gamma 3)
- TAFAZZIN (tafazzin, phospholipid-lysophospholipid transacylase)
- AKAP13 (A-kinase anchoring protein 13)
- PIK3R3 (phosphoinositide-3-kinase regulatory subunit 3)
- ADCY9 (adenylate cyclase 9)
- FLT4 (fms related receptor tyrosine kinase 4)
- LOXL1 (lysyl oxidase like 1)
- DECR2 (2,4-dienoyl-CoA reductase 2)
- ADRA1A (adrenoceptor alpha 1A)
- DCAF11 (DDB1 and CUL4 associated factor 11)
- TBC1D1 (TBC1 domain family member 1)
- DIPK2B (divergent protein kinase domain 2B)
- PKLR (pyruvate kinase L/R)
- ABCA1 (ATP binding cassette subfamily A member 1)
- ZNF473 (zinc finger protein 473)
- CPD (carboxypeptidase D)
- HAX1 (HCLS1 associated protein X-1)
- ABAT (4-aminobutyrate aminotransferase)
- IL17RC (interleukin 17 receptor C)
- ELK4 (ETS transcription factor ELK4)
- IGHM (immunoglobulin heavy constant mu)
- CASKIN2 (CASK interacting protein 2)
- MPP3 (MAGUK p55 scaffold protein 3)
- BRCA2 (BRCA2 DNA repair associated)
- EPS15 (epidermal growth factor receptor pathway substrate 15)
- ASF1A (anti-silencing function 1A histone chaperone)
- CBLL1 (Cbl proto-oncogene like 1)
- EPS8L1 (EPS8 signaling adaptor L1)
- EDA2R (ectodysplasin A2 receptor)
- IL16 (interleukin 16)
- CAMK4 (calcium/calmodulin dependent protein kinase IV)
- DSP (desmoplakin)
- ARHGAP28 (Rho GTPase activating protein 28)
- EID1 (EP300 interacting inhibitor of differentiation 1)
- CDC42EP1 (CDC42 effector protein 1)
- COCH (cochlin)
- IFT122 (intraflagellar transport 122)
- PTK2B (protein tyrosine kinase 2 beta)
- ARFIP2 (ARF interacting protein 2)
- ABCC3 (ATP binding cassette subfamily C member 3)
- CAPN6 (calpain 6)
- TADA3 (transcriptional adaptor 3)
- ZSCAN32 (zinc finger and SCAN domain containing 32)
- CEP76 (centrosomal protein 76)
- ITPK1 (inositol-tetrakisphosphate 1-kinase)
- FOXM1 (forkhead box M1)
- LIMCH1 (LIM and calponin homology domains 1)

Down-regulated or lower (59):
- ABHD5 (abhydrolase domain containing 5, lysophosphatidic acid acyltransferase)
- ACAA2 (acetyl-CoA acyltransferase 2)
- ADAMTS8 (ADAM metallopeptidase with thrombospondin type 1 motif 8)
- AKIRIN2-AS1
- ALDH7A1 (aldehyde dehydrogenase 7 family member A1)
- ALG12 (ALG12 alpha-1,6-mannosyltransferase)
- ANKRA2 (ankyrin repeat family A member 2)
- ARFGAP1 (ARF GTPase activating protein 1)
- ARL2BP (ARF like GTPase 2 binding protein)
- ASAP3 (ArfGAP with SH3 domain, ankyrin repeat and PH domain 3)
- ATG3 (autophagy related 3)
- ATP6V1E1 (ATPase H+ transporting V1 subunit E1)
- B4GALT1 (beta-1,4-galactosyltransferase 1)
- BABAM2 (BRISC and BRCA1 A complex member 2)
- BBIP1 (BBSome interacting protein 1)
- BEX4 (brain expressed X-linked 4)
- BFSP2 (beaded filament structural protein 2)
- BSPRY (B-box and SPRY domain containing)
- CACNB1 (calcium voltage-gated channel auxiliary subunit beta 1)
- CCL5 (C-C motif chemokine ligand 5)
- CD44 (CD44 molecule (IN blood group))
- CENPC (centromere protein C)
- CFLAR (CASP8 and FADD like apoptosis regulator)
- CHAC1 (ChaC glutathione specific gamma-glutamylcyclotransferase 1)
- CHAT (choline O-acetyltransferase)
- CHMP6 (charged multivesicular body protein 6)
- CLN8 (CLN8 transmembrane ER and ERGIC protein)
- CPNE6 (copine 6)
- CPS1-IT1 (CPS1 intronic transcript 1)
- DDX18 (DEAD-box helicase 18)
- DHRS2 (dehydrogenase/reductase 2)
- DKK3 (dickkopf Wnt signaling pathway inhibitor 3)
- DOCK5 (dedicator of cytokinesis 5)
- DRAM1 (DNA damage regulated autophagy modulator 1)
- DTNA (dystrobrevin alpha)
- EHMT1 (euchromatic histone lysine methyltransferase 1)
- EIF1AX (eukaryotic translation initiation factor 1A X-linked)
- EIF2B3 (eukaryotic translation initiation factor 2B subunit gamma)
- EML3 (EMAP like 3)
- FBXW4P1 (F-box and WD repeat domain containing 4 pseudogene 1)
- FUBP1 (far upstream element binding protein 1)
- HAVCR1 (hepatitis A virus cellular receptor 1)
- HFE (homeostatic iron regulator)
- HLA-DMA (major histocompatibility complex, class II, DM alpha)
- HTT (huntingtin)
- ISOC1 (isochorismatase domain containing 1)
- JPT2 (Jupiter microtubule associated homolog 2)
- LEPR (leptin receptor)
- LINC01565 (long independently transcribed non-coding RNA 1565)
- NREP (neuronal regeneration related protein)
- PGAM1 (phosphoglycerate mutase 1)
- PRAF2 (PRA1 domain family member 2)
- PTPN1 (protein tyrosine phosphatase non-receptor type 1)
- PTPRC (protein tyrosine phosphatase receptor type C)
- RAB11FIP2 (RAB11 family interacting protein 2)
- RENBP (renin binding protein)
- SH3BP5 (SH3 domain binding protein 5)
- SINHCAF (SIN3-HDAC complex associated factor)
- SMNDC1 (survival motor neuron domain containing 1)

Gene set: CPC002 HA1E 6H-u-0126-10.0
